Gene set: BRD-K92974694
Species: Homo sapiens
Database: Harmonizome dataset LINCS L1000 CMAP Chemical Perturbation Consensus Signatures
Set type: small molecule perturbation
Association: gene-small molecule associations by differential expression of gene following small molecule perturbation
Measurement: gene expression by L1000 assay

Increased expression (214):
ZBTB24, UST, INPP5K, SH3BGRL, BMP2, PTEN, ZCCHC2, PLEKHB2, KRTAP5-9, MAPK10, KCNJ16, IKBKE, RNF40, DGKD, TERF2, USP21, RUBCN, NOVA1, STX4, WDR37, TNFSF13, MLYCD, LUZP4, MAN1C1, SYT17,
SPRING1, UBA1, SETD4, TPCN1, DSCR4, TADA3, SAFB2, M6PR, QSOX1, G3BP2, PHKA1, NALF2, LTF, NOX4, PLCH1, FCGBP, FAM184A, GFAP, KIF4A, MEPCE, B4GALT3, ABCF3, BRINP1, GAK, SLC7A2,
MTMR14, SOCS6, CRKL, UNC119B, MIR9-1HG, NBEA, NUDT7, SATB1, RNASE3, GPRASP1, CYLD, ADAM22, APLP2, ZC3H12A, NRCAM, CLCNKB, CSNK1D, POLR2A, POFUT2, WAS, CD83, NOD1, NRIP1, ZNF862, GYPB,
CENPT, LGALS9, EPCIP, TBC1D13, CAMP, ACOX3, ATP1B2, PPM1E, GOLGA8A, SYNCRIP, USP9X, IPO13, LY6G5C, SELPLG, MGAT4A, GABRB1, SLC16A10, HIF1A, MTCH1, RNASE2, HNRNPH2, ATP13A1, CLTA, KLF9, DDX24,
CS, EFHD2, SLC9A1, USP10, SRRD, TIMP4, APBA2, PRKRIP1, BRINP2, IPPK, CCDC93, FIG4, ASTN1, SEC31B, SMAD5-AS1, ATP6V0E2, SIDT1, KYNU, EPB41L5, PRKCA, RGS16, GTF2E2, PIERCE1, NONO, SNTA1,
PDK3, BCL7A, NMB, CLCN4, GTF3C1, TEX15, NR3C2, ZBTB40, PDE8B, COLGALT2, XKR8, USP11, PARP8, TENT4A, SLC12A3, DCTN5, MNT, CCDC88A, SOCS1, ZNF331, TBC1D10B, TRPA1, CREBL2, DYRK1A, VPS9D1,
CHST10, CCPG1, EP400, CHMP1A, SF3B3, DRC4, HMGN5, CSTF2, KAT2B, CPD, STAU1, NUP62CL, IQCE, PCSK7, UBQLN2, ADORA3, DGCR8, BCR, MYL1, TUBG2, SNX13, KLHL3, ZNF335, FAM53B, RAB27A,
BAZ1B, CD1A, BMX, FGF2, DCAF8, AFF1, PSEN1, IPCEF1, DGKI, KRT32, IST1, TMBIM6, IFT122, PPP3CC, TFIP11, SLC4A4, SETX, GRIA4, PFKP, LRRC8B, PTPRA, CPEB1, PTPRF, AZU1, CLSTN2,
SCPEP1, GON4L, RBM47, HIP1R, CASP9, DLG3, TNIK, SPACA9, OAZ3, MBTPS1, HCRTR2, ZNF45, DAB2, CX3CL1

Decreased expression (184):
MRPL16 MEST MTERF3 ATG3 PSMA5 SEM1 SLAMF7 SIGMAR1 SNAI2 STMN3 GFOD1 HIGD1A ACYP1 C11orf58 ALG5 RPL35 NARS2 CYP2D7 CYTH3 ADH5 AOPEP PSMA2 SERPINA6 TXNL4A PCSK6
TPRKB ERBB3 MRPS31 NDUFA8 SNRPD2 GPALPP1 EEF1B2 SNRPB2 CBARP NDUFB6 SEMA3B SLC6A11 CALCA FCRL2 ESD CPN2 PHF24 MRPL11 NDUFS1 ADRA2C GEMIN2 PRIM2 LRRC20 POFUT1 MRPS7
PRRG3 CR1 TBL1XR1 MAP9 BAAT CWF19L1 TMEM14A CETN3 RCC1 WWC2 P2RX1 CNIH4 LILRA3 GDF10 TPGS2 SERPING1 PSMC3 ADARB2 TEAD3 MTX2 CSNK1G1 STK4 CD200 CLUL1 GJB1
DUSP11 FKBP3 FXYD3 PRKRA ACTB RNASEH2A THOC7 NAALADL1 FH SDHD MRPL17 DTYMK TNNI2 TMEM40 SPON1 PKD1L1-AS1 TNNT1 WARS2 SUCLA2 C1GALT1C1 STK17B NEDD4 SH3PXD2A FETUB RASL12
TGFBI ALDH1B1 MRPS15 PAFAH1B3 DNAJB5 EDEM2 RBM3 GPSM2 ACSL5 SP140 FUT1 TES ARMC1 APOBEC3F DMC1 NRG1 PDLIM2 MRPL33 FGL1 TTPAL TREX2 C10orf95 F11 RBMX2 SLC27A5
WDR76 PSMB7 PPP1CB KLK7 ELP3 HEPH NDUFAF1 BCL2L10 METTL5 CRYZ PKLR RAB27B ADSL RAB32 RIOX2 GGH TIMM8B TSG101 PADI3 TFG SDHB PBK ATP5MC3 STXBP6 ATP5MC1
DSG3 MCTS1 PDYN MCM3 CDC14A GPR88 RWDD3 DPM1 YIPF5 SLC39A4 CASP4 CCDC40 LACTB2 PIGC NEK3 HINT1 SERPINA10 ELOC PAPSS1 LDB2 TDP2 ITGB8 SLC35A5 FAM216A KIF5B
TRO OLFML2B CD19 OXT ACAA2 LILRB2 AGXT KLHL41 CCDC51
